Gene set: GSE75209,GSE75212 0 V 1 HALOFUGINONE MOUSE
Species: Mus musculus
Database: Enrichr library RummaGEO DrugPerturbations 2025
Study: GSE75209, GSE75212
Set type: genes differentially expressed after treatment with a drug or compound
Resource: https://rummageo.com/

Down-regulated or lower (551):
Aak1, Aamp, Abhd18, Abhd5, Acbd3, Acly, Actg1, Adss1, Aebp2, Aen, Aggf1, Agtrap, Ahctf1, Alpk1, Anapc4, Anapc5, Ankrd11, Ankrd12, Ankrd28, Anxa6, Ap3d1, Ap3m2, Aph1a, Arb2a, Arel1,
Arhgap15, Arhgap30, Arhgef2, Arl1, Arl3, Armcx3, Armcx5, Arpc2, Arpc4, Arrb2, Asb6, Ascc3, Asphd1, Atg16l1, Atp1b3, Atp2c1, Atp6v0c, Atpaf2, Rad54l, Atxn7l1, Atxn7l3b, Baz1a, Bcl6, Bfar, Birc2,
Bloc1s5, Bnip3, Brip1, Brk1, Brwd1, Calu, Camk1d, Cav1, Cbx4, Ccdc138, Ccdc152, Ccdc43, Ccdc91, Ccr1, Ccz1, Cd302, Cd37, Cd52, Cd53, Cd63, Cdc34, Cdc42ep2, Cdc73, Cdk20, Cds1,
Celf1, Cemip2, Cenpc1, Cert1, Chd4, Chmp2a, Chmp3, Chrna1, Ciao3, Cisd2, Clcn3, Clec5a, Cnbp, Cnot1, Col18a1, Cope, Coq3, Coro7, Cox6b1, Crb2, Crnkl1, Csnk1d, Cstf2, Ctbp2, Ctdsp1,
Ctss, Cux1, Cwc22, Cyb5d2, Cybb, Cyth4, Daam1, Dars1, Daxx, Dcun1d5, Ddrgk1, Ddx10, Ddx3x, Dek, Dgkz, Dhrs7b, Dhx58, Diaph1, Dnajb14, Dnajb9, Dnajc14, Dnajc7, Dnajc8, Dnpep, Dram2,
Dstn, Dvl3, E4f1, Ebi3, Edc4, Edf1, Edn1, Eed, Efl1, Egln2, Eif1ax, Eif4enif1, Elf1, Ell, Emc2, Emc4, Eme1, Enpp1, Epsti1, Erbin, Erlec1, Erp44, Esrra, Ess2, Eva1b,
Exoc6, Exoc7, Extl3, Ezr, Fam120a, Fam221b, Fam3c, Fbxl18, Fbxo33, Fcho2, Fez2, Fgd2, Fmr1, Fos, Fpr2, Fryl, Fth1, Fundc2, Fyb1, Gfm2, Git1, Gla, Glb1, Glmn, Glrx2,
Gm2a, Gmfg, Golga4, Golgb1, Got1, Gpbp1, Gpn1, Gpn2, Gps2, Gsto1, Gtf3c2, Gyg1, Hcls1, Hgs, Hhex, Hmgxb4, Hnrnpa2b1, Hnrnpa3, Hnrnpl, Hps1, Hsp90ab1, Hsp90b1, Hspa4, Hspa8, Iars1,
IFI27L2, Ift20, Ift22, Il10, Il10rb, Il18bp, Il1b, Il23a, Il2ra, Il4ra, Ing1, Ints2, Iqcc, Iqsec2, Irf7, Isca1, Jdp2, Kansl2, Katnip, Kdm5b, Kif1c, Kif3b, Klhdc4, Kmt5a, Kmt5b,
Kpnb1, Kras, Krcc1, Krr1, Lamp1, Lgi1, Lhfpl4, Lonp2, Lpcat2, Lratd1, Lrif1, Lrpap1, Lrrc20, Lrrc42, Lrwd1, Luzp1, Maf, Bap1, Mapk9, Mat2a, Mbnl2, Mboat7, Mbtps1, Mcmbp, Mcts1,
Med16, Mettl25b, Mettl6, Mia3, Milr1, Mmp14, Mphosph6, Mplkip, Mrpl14, Mrpl48, Mrps16, Mrps9, Msl3, Mtif2, Mtnr1b, Naaa, Naglu, Napsa, Ncf2, Ncoa1, Ndufb11, Ndufc1, Ndufs5, Ndufv1, Necap1,
Nedd4l, Nek6, Nfe2l2, Nfic, Nit1, Nmt1, Noazfp, Noc4l, Nol3, Nop14, Nosip, Npat, Nqo2, Nr4a2, Nrdc, Nrip1, Nsa2, Nsun4, Nsun5, Nucks1, Nudt21, Nup50, Opa3, Orai1, Osgep,
Otud7b, Pa2g4, Papolg, Parp4, Parp9, Pcnt, Pcsk2, Pdgfa, Pdhx, Pdxdc1, Pet100, Pex19, Pfdn5, Pgam1, Pgap6, Phc2, Phka2, Pigq, Pik3cb, Pinx1, Pip4k2a, Pkm, Pkn2, Plekha2, Plekha3,
Pofut1, Polr3c, Pou2f2, Ppp2r2a, Ppp4c, Ppp4r3a, Ppp6r1, Ppwd1, Prkacb, Prr5l, Psd3, Psmb5, Psmc3ip, Psmd4, Psmd7, Psme1, Psme2, Ptges, Ptgs1, Ptms, Ptpn1, Ptpn11, Ptpn2, Pttg1, Purg,
Pyroxd1, Qars1, Rad9a, Raly, Rapgef1, Rasa4, Raver1, Rbm22, Rbm25, Rbm27, Rbms2, Rcn1, Reep3, Retreg2, Ric1, Rmdn3, Rnasel, Rnd1, Rnf114, Rnf139, Rnf149, Rnf187, Rnf220, Rnmt, Rock1,
Rpl11, Rpl23a, Rpl24, Rpl30, Rpl32, Rpl34, Rpl35, Rpl37a, Rps10, Rps21, Rps9, Rrp1, Rspry1, Sav1, Sbno2, Scaf11, Scamp4, Sdc4, Sde2, Sdf4, Selenos, Senp7, Sephs2, Setdb1, Sgcb,
Sh2b3, Sh3bgrl, Sh3bp5, Sh3pxd2b, Shoc2, Shprh, Siah2, Sin3b, Sipa1l1, Sirpa, Slc11a1, Slc25a23, Slc27a4, Slc31a1, Slc35f5, Slc37a2, Slc39a14, Slc7a11, Smarcc1, Smg5, Smg9, Smim10l1, Smim3, Smim30, Snapc1,
Snapc3, Snapc5, Snrpb2, Snrpc, Snx32, Snx6, Snx7, Sp100, Spcs1, Spen, Spg21, Spns1, Spop, Spred2, Srp72, Srrm1, Srrm2, Srsf5, Srsf9, Ssr2, St13, St3gal4, St7l, Stard7, Stat5a,
Stau1, Stk11, Strip1, Stx7, Suco, Sulf2, Supt20, Syf2, Syne3, Syngr2, Tab2, Tafazzin, Taldo1, Taok3, Tap1, Tarm1, Tbce, Tbcel, Tcea1, Tcp1, Polk, Tfap2a, Tfec, Thoc7, Thyn1,
Tmed2, Tmem123, Tmem219, Tmem234, Tmem69, Tnfrsf11a, Tnip1, Tnks, Top2b, Tor1b, Tox4, Tpi1, Tpm3, Tpp1, Tpx2, Tram2, Trim26, Trim44, Trp53, Tspan4, Ttc21b, Tulp4, Tut4, Tut7, Tyw5,
Uba6, Uba7, Ube2m, Ube2n, Ube2w, Ube3a, Ube3c, Ubl5, Ubn1, Ubr2, Ubtf, Ugdh, Umad1, Upp1, Uqcr11, Uqcrh, Usp19, Usp34, Usp47, Usp53, Utp3, Vbp1, Vcf1, Vdac1, Vps13d,
Vps35, Vps37b, Vps39, Vps9d1, Wdr59, Whamm, Wipf2, Xiap, Xrn2, Yod1, Ythdc1, Ywhab, Zbtb7a, Zc3h12a, Zc3h13, Zcchc17, Zcchc9, Zdhhc6, Zfp106, Zfp263, Zfyve26, Zmiz1, ZNF292, ZNF384, Znhit1,
Zyg11b
